Gene set: SA-101841
Species: Homo sapiens
Database: Enrichr library LINCS L1000 Chem Pert Consensus Sigs
Set type: genes differentially expressed after treatment with a drug or compound
Resource: https://maayanlab.cloud/sigcom-lincs/#/Download

Up-regulated or higher (241):
ABCD3, ABHD17B, ACTA1, ACTA2, ACYP2, ADAM28, ADCY2, ADK, ADM, AGT, AK2, AKR1C1, AKR1C2, AKR1C3, ALOX5, ANPEP, AOC1, AP1M2, AQP1, AQP3, AREG, ARG1, ARTN, ASB13, ATP5F1C,
AZGP1, B4GALT5, BBOX1, BCL11A, BHMT, BPI, CA2, CA9, CAMK2N1, CAP2, CD34, CD83, CDA, CDK4, CDKN2C, CEACAM8, CEBPB, CGA, CHMP4A, CKS2, CLIC3, CLIC4, CORO2A, CPA3, CRISP3,
CRYAB, CST7, CTDSP2, CTSG, CTSV, CXCL3, CYB5A, CYBA, CYP26B1, CYP27B1, CYP2J2, DDX3Y, DNMT1, DPYSL2, DXO, DYRK3, EAF2, EHBP1, EIF1AY, EIF3I, ELN, ELOVL5, EPS8L2, EREG, ESRP1,
FABP7, FASN, FGFR3, FMO1, FOXC1, FOXD1, FRZB, GAL, GALNT14, GALNT3, GGT1, GMDS, GNAS, GPC1, GPX3, GRK2, GSTA1, GSTM3, GUCY1A1, HACD1, HACD3, HILPDA, HMGCS2, ICAM1, IDO1,
IGFBP6, IMPA2, INAVA, ITGAE, ITGB4, IVNS1ABP, KDM5D, KHDRBS3, KLF5, KLF9, KLK10, KLK11, KRT14, KRT17, KRT19, KRT23, KRT5, LGALSL, LOX, LPL, LRP2, LTF, MAP3K5, MAP7, MAPT,
MBOAT2, MBP, MDH1, MEIS1, METTL1, MMP10, MMP9, MREG, MRPS16, MSMB, MSRB1, MSRB2, NEBL, NFATC1, NFE2, NFKBIE, NHERF1, NKX3-1, NPR3, NQO2, NRCAM, NUDT3, NXT1, OLFM1, OLFML2A,
OSBPL1A, P2RX5, PDK3, PDXK, PDZK1, PFKP, PHACTR2, PIP4K2C, PITX1, PLPBP, PLPP3, PPA1, PPID, PPP1R1A, PPP3CA, PRB1, PRG2, PRKD3, PSMD10, PTGDS, RAB14, RABGAP1, RC3H2, RCAN1, REXO5,
RGCC, RHOBTB3, RIDA, RPA3, RPS4Y1, RTP4, RUNX1, S100A2, S100A8, S100A9, SCD, SCRG1, SEC14L1, SERPINB5, SERPINE2, SERPINF1, SLC17A3, SLC1A3, SLC27A2, SLC2A1, SLC2A5, SLC38A1, SLCO4A1, SLN, SLPI,
SORT1, SOX9, SPATS2L, SPINK2, SPON1, SRC, STAM, TACSTD2, TAGLN, TATDN2, TBC1D1, TBC1D16, TCEA2, TENT5A, TES, TIMM9, TIMP3, TMEM126B, TNFAIP6, TNFAIP8, TNNC1, TNNT1, TPGS2, TPSAB1, TPSB2,
TRIM14, TRIM29, TSPAN31, TSPYL5, UGCG, VGLL1, VNN1, VWA5A, WFDC1, WWC1, YME1L1, YTHDF1, ZFP36L2, ZNF165, ZNF91, ZW10

Down-regulated or lower (247):
ABCA8, ACTN4, ADAMTS1, ADH1B, AGRN, AKAP12, ALB, ALDH1A2, AMPH, ARG2, ARHGDIB, ARNT2, AXL, BCHE, BGN, BLNK, BMP2, BSCL2, C4BPA, CACNA2D2, CCL4, CCN1, CD320, CD40, CD53,
CD74, CD9, CDC25B, CDK5R1, CEACAM7, CELF2, CFI, CHST2, COL1A2, COL6A1, COLEC12, CPB1, CRABP1, CSGALNACT1, CTH, CTNNA2, CTNND1, CXADR, CXCL12, CXCL5, DAPK3, DCLK1, DCPH1, DDX3X, DOCK10,
DOHH, DPY19L1, DUSP5, DUT, EDN3, EIF1AX, EIF3K, ENAH, ENTPD1, EPN2, ESR1, ESYT1, ETV5, EXT1, F2R, FAM111A, FAM171A1, FAM3C, FCGBP, FEZ1, FGFR1, FGL1, FRMD4A, FUCA1, GABARAPL1,
GAD1, GALNT10, GNG11, GNG12, GNLY, GOLM1, GPNMB, GPR137B, GSTA4, HCLS1, HLA-DRB1, HMG20B, HOXB6, HOXC4, IARS2, IFI16, IFI27, IGFBP2, IKZF1, IL11RA, IL2RB, ITGB3, ITK, JCHAIN, KCNJ2,
KCTD5, KDM6A, KLRB1, LAMA4, LAMP5, LAPTM4B, LDOC1, LOXL2, LPXN, LRIG1, LRP4, LSM5, LY96, MAGEA1, MAGEA12, MAGEA3, MAGEA4, MAGEA6, MAGEC1, MAGEC2, MAOA, MCOLN1, MDFIC, MDK, MERTK,
MFSD1, MGP, MICU2, MMP16, MOXD1, MPDZ, MS4A12, MSN, MT1E, MT1F, MT1G, MT1H, MT1HL1, MT1X, MT2A, MTMR11, MTUS1, MUC4, MYLIP, MYO1D, NANOG, NAP1L3, NCAM1, NDP, NFKB2,
NID1, NID2, NKG7, NKX2-1, NLRP2, NMT2, NRIP1, NT5E, NTS, OPHN1, PAPSS2, PCGF2, PDCD4, PDGFRA, PGGHG, PHLDA1, PIK3CD, PIP4K2B, PLA2G15, PLBD1, PLCB4, PLOD1, PLOD2, PLS3, POLR3G,
PON2, POSTN, POU2AF1, PPARGC1A, PRKD1, PRRX1, PRUNE2, PSAT1, PSMD2, PTPRD, PTPRH, PWWP3A, QPCT, RCN1, REG1A, RETREG3, RGS1, RGS4, RHOB, RNASET2, RNF144A, RNF167, ROBO1, RPL36, RPS6KA2,
RRBP1, RTN1, RUBCNL, SACS, SALL1, SCD5, SCG5, SCN3A, SECISBP2L, SELENBP1, SERINC5, SFTPB, SHC1, SLC19A2, SLC26A4, SMC1A, SOAT1, SPG7, SRGN, SRPX, STK32B, SYNE2, TACC2, TBC1D4, TBCB,
TCIM, TENM1, TFAP2C, TFPI, TLR4, TMEM255A, TMX4, TNFRSF17, TPD52, TPST2, TRIM2, TSPAN6, VAMP1, VIM, WSB1, WT1, YTHDC2, ZBTB20, ZEB2, ZFP36L1, ZNF331, ZNF432
